Set: BRD-K16478699_PLX-4720_HT29_24_h_1.11_um
Species: Homo sapiens
Database: Harmonizome dataset LINCS L1000 CMAP Signatures of Differentially Expressed Genes for Small Molecules
Set type: small molecule perturbation
Association: gene-small molecule associations by differential expression of gene following small molecule perturbation
Measurement: gene expression by L1000 assay

Increased expression (157):
1060P11.3, ACKR3, ADAMTS1, ALDH2, AMACR, ANKRD10, ANXA4, ASAH1, BCL6, BEX1, BNIP3L, CAST, CAT, CCNG1, CCNG2, CD200, CD24, CD99, CDH17, CDKN1C, CEACAM5, CEACAM6, CEACAM7, CFB, CFD,
CITED2, CLDN3, CLIC5, CRYAB, CXADR, CYP4B1, DDAH2, DDX17, DDX60, DECR1, DEFB1, DIAPH2, DNAJB2, DTX4, EFHC1, EFNA1, ELF1, ELF3, EPHX2, ERBB2, ERBB3, FAM13A, FCGBP, FGFR2, FOLR1,
FOXO4, GLUL, GPX3, GRAMD2B, GRN, GSDMB, GSN, H2BC5, HBP1, HEPH, HERC6, HES1, HLA-B, HLA-C, HLA-E, HLA-F, HMOX1, HSD17B4, IFI27, IFI44L, IFI6, IFIT1, IFITM1, IRF7, IRF9,
IRS2, ISG15, ITM2C, KCNMA1, KLF5, KLHL24, LAMP2, LCN2, LIMK2, LOC100505650, LXN, LY75, MAF, MAOA, MAP3K8, MATN2, MFAP5, MLPH, MS4A4A, MVP, MX1, MXI1, NIPSNAP1, NMI, NUPR1,
OLFM4, OPTN, ORAI3, PAPSS2, PBLD, PCK1, PDCD4, PDZK1IP1, PHYH, PIK3IP1, PLAAT4, PLAGL1, PLCB4, PROM1, PROS1, PRR15L, PRUNE2, PSMB8, PTGDS, PTPRK, QPRT, RAB13, RAB40B, RAB9A, RARRES1,
RETREG1, RNASE4, RPS4Y1, RSRP1, S100A8, SCGB2A1, SELENBP1, SEMA3C, SERINC5, SERPINB1, SESN1, SH3BGRL, SLC2A10, SLC35E2B, SLC3A1, SLC44A4, SLC67A1, SLPI, SOX4, SP110, SSR4, TMC5, TPD52L1, TPP1, TRIM22,
TSC22D1, TSC22D3, TSPAN3, TST, USH1C, YPEL5, ZKSCAN1

Decreased expression (82):
SYNCRIP, HPRT1, RPA3, TRBC1, PCDH9, UCHL5, BYSL, ATAD2, NDUFAF4, LYPLA1, ODC1, YRDC, BIRC5, BOP1, CCN1, ANP32E, ENOPH1, KIF20A, PNO1, NIP7, RRM2, LRP8, ABCE1, SRM, ASNS,
PEG3, PBK, UPP1, MCM4, FABP5, FST, FOSL1, ELOVL6, PTGS2, AGPAT5, MELK, STC2, IER3, CDC6, NPM3, PAICS, NME1, CDCA3, NOP16, RRS1, LBR, MCM10, UCHL1, ITGA6, GINS2,
PLK1, AURKA, CTNNAL1, DKK1, PRMT1, IFRD2, PHLDA1, RRP15, DLC1, CHST2, MMP9, DUSP6, MRTO4, NETO2, MTCL1, DTL, PNP, PARP1, RAD23B, PHLDA2, SEH1L, PA2G4, CDC25A, CCNA2, LMNB2,
NOLC1, TRIP13, ELOVL5, LTF, LOXL1, SLC20A1, UBE2S
